Organism: Mus musculus (genes given as human orthologs)
Source: ChEA3 benchmark signatures
Content: genes that go down after a single transcription factor is knocked out, knocked down or overexpressed (GEO study)

Genes (124):
- ACTC1 (actin alpha cardiac muscle 1)
- ACTG2 (actin gamma 2, smooth muscle)
- ADAM11 (ADAM metallopeptidase domain 11)
- ADAT2 (adenosine deaminase tRNA specific 2)
- AKNAD1 (AKNA domain containing 1)
- ANGPTL6 (angiopoietin like 6)
- ANKRD1 (ankyrin repeat domain 1)
- ANKRD23 (ankyrin repeat domain 23)
- AP2A1 (adaptor related protein complex 2 subunit alpha 1)
- BAG2 (BAG cochaperone 2)
- BDH1 (3-hydroxybutyrate dehydrogenase 1)
- BTC (betacellulin)
- CAP1 (cyclase associated actin cytoskeleton regulatory protein 1)
- CAPN3 (calpain 3)
- CASQ1 (calsequestrin 1)
- CAV3 (caveolin 3)
- CCDC62 (coiled-coil domain containing 62)
- CDH6 (cadherin 6)
- CELA1 (chymotrypsin like elastase 1)
- CHRNA1 (cholinergic receptor nicotinic alpha 1 subunit)
- CIRBP (cold inducible RNA binding protein)
- CMYA5 (cardiomyopathy associated 5)
- CTXN1 (cortexin 1)
- DES (desmin)
- DHRS3 (dehydrogenase/reductase 3)
- DNAJB5 (DnaJ heat shock protein family (Hsp40) member B5)
- DSP (desmoplakin)
- DTNA (dystrobrevin alpha)
- DUSP10 (dual specificity phosphatase 10)
- ELN (elastin)
- EMB (embigin)
- EML2 (EMAP like 2)
- EPPK1 (epiplakin 1)
- EREG (epiregulin)
- FADS2 (fatty acid desaturase 2)
- FHOD3 (formin homology 2 domain containing 3)
- FLNC (filamin C)
- FOSB (FosB proto-oncogene, AP-1 transcription factor subunit)
- GALNT16 (polypeptide N-acetylgalactosaminyltransferase 16)
- GALNT6 (polypeptide N-acetylgalactosaminyltransferase 6)
- GLB1L2 (galactosidase beta 1 like 2)
- GPSM2 (G protein signaling modulator 2)
- HAMP (hepcidin antimicrobial peptide)
- HAS3 (hyaluronan synthase 3)
- HSPA1L (heat shock protein family A (Hsp70) member 1 like)
- IER3 (immediate early response 3)
- IGFBP2 (insulin like growth factor binding protein 2)
- IGSF9 (immunoglobulin superfamily member 9)
- ITGA5 (integrin subunit alpha 5)
- ITGB3 (integrin subunit beta 3)
- ITIH3 (inter-alpha-trypsin inhibitor heavy chain 3)
- JPH2 (junctophilin 2)
- KANK1 (KN motif and ankyrin repeat domains 1)
- KCNJ15 (potassium inwardly rectifying channel subfamily J member 15)
- KRT18 (keratin 18)
- LANCL3 (LanC like family member 3)
- LRRC75B (leucine rich repeat containing 75B)
- LRTM2 (leucine rich repeat transmembrane protein 2)
- LY75 (lymphocyte antigen 75)
- MAP2K6 (mitogen-activated protein kinase kinase 6)
- MCAM (melanoma cell adhesion molecule)
- MDGA1 (MAM domain containing glycosylphosphatidylinositol anchor 1)
- MFAP5 (microfibril associated protein 5)
- MIA (MIA SH3 domain containing)
- MICAL2 (microtubule associated monooxygenase, calponin and LIM domain containing 2)
- MSRB1 (methionine sulfoxide reductase B1)
- MTSS2 (MTSS I-BAR domain containing 2)
- MYBPC2 (myosin binding protein C2)
- MYBPHL (myosin binding protein H like)
- MYL1 (myosin light chain 1)
- MYL4 (myosin light chain 4)
- MYL7 (myosin light chain 7)
- MYRF (myelin regulatory factor)
- NKX3-1 (NK3 homeobox 1)
- NPAS4 (neuronal PAS domain protein 4)
- NPTX2 (neuronal pentraxin 2)
- NR4A1 (nuclear receptor subfamily 4 group A member 1)
- OBSCN (obscurin, cytoskeletal calmodulin and titin-interacting RhoGEF)
- OPTC (opticin)
- P2RX1 (purinergic receptor P2X 1)
- PAM (peptidylglycine alpha-amidating monooxygenase)
- PBK (PDZ binding kinase)
- PFN1 (profilin 1)
- PIK3CB (phosphatidylinositol-4,5-bisphosphate 3-kinase catalytic subunit beta)
- PIK3R3 (phosphoinositide-3-kinase regulatory subunit 3)
- PLAAT1 (phospholipase A and acyltransferase 1)
- PLCB4 (phospholipase C beta 4)
- PNCK (pregnancy up-regulated nonubiquitous CaM kinase)
- POLR3D (RNA polymerase III subunit D)
- POPDC1 (popeye domain cAMP effector 1)
- POPDC2 (popeye domain cAMP effector 2)
- POPDC3 (popeye domain cAMP effector 3)
- PPP1R14A (protein phosphatase 1 regulatory inhibitor subunit 14A)
- PPP1R36 (protein phosphatase 1 regulatory subunit 36)
- PTPRZ1 (protein tyrosine phosphatase receptor type Z1)
- PWWP3B (PWWP domain containing 3B)
- RBM45 (RNA binding motif protein 45)
- REEP2 (receptor accessory protein 2)
- RND1 (Rho family GTPase 1)
- S1PR3 (sphingosine-1-phosphate receptor 3)
- SEMA3A (semaphorin 3A)
- SEMA3C (semaphorin 3C)
- SH3RF2 (SH3 domain containing ring finger 2)
- SLAMF9 (SLAM family member 9)
- SLN (sarcolipin)
- SOBP (sine oculis binding protein homolog)
- SOST (sclerostin)
- SPARCL1 (SPARC like 1)
- SUSD2 (sushi domain containing 2)
- SYNC (syncoilin, intermediate filament protein)
- SYNPO2 (synaptopodin 2)
- TES (testin LIM domain protein)
- TGFB2 (transforming growth factor beta 2)
- TMEM38A (transmembrane protein 38A)
- TNFRSF11A (TNF receptor superfamily member 11a)
- TNNT1 (troponin T1, slow skeletal type)
- TPCN2 (two pore segment channel 2)
- TSTD3P (thiosulfate sulfurtransferase like domain containing 3, pseudogene)
- TUBB4A (tubulin beta 4A class IVa)
- TYRO3 (TYRO3 protein tyrosine kinase)
- UNC5D (unc-5 netrin receptor D)
- WDFY1 (WD repeat and FYVE domain containing 1)
- WIF1 (Wnt inhibitory factor 1)
- WNT16 (Wnt family member 16)

Experiment: SRF KO MOUSE GSE34545 CREEDSID GENE 2884 DOWN
